CDK2.CDK4 CPC001 HCC515 6H:BRD-K06426971-001-01-9:10
Homo sapiens, KEA3, L1000FWD kinase drug targets library

Content: genes that change under drugs that target the kinase (L1000)

Genes (423):
ABCC3, ABLIM1, ACAT2, ACD, ACTA2, ADAMTS1, ADGRG6, ADM, AHCYL1, ALCAM, ALDH1A1, ALDH2, ANKRD12, ANO1, APEX1, APOBEC3B, APOD, AQP9, ARC, ARL6IP1, ASNS, ATF3, BAD, BAG3, BAMBI,
BCL6, BEX3, BHLHE40, BMI1, BMP2, BPHL, BRD2, BTBD3, BTG1, BTG2, BTG3, C1R, C1S, CA1, CALD1, CBR3, CD24, CD48, CD69, CDKN1A, CDKN1B, CEACAM5, CEACAM6, CELF2, CEP57,
CERS6, CHI3L1, CHORDC1, CHRDL1, CHST2, CLU, CMC4, COL10A1, COL3A1, COL5A1, COL5A2, COL6A2, COLEC11, CORO2B, CRTC3, CTSB, CTTN, CXCL10, CXCL11, CXCL8, CXCR4, CYFIP1, CYP27B1, CYP4B1, DCK,
DCN, DDIT3, DDX21, DKK1, DKK3, DLG5, DNAJA1, DNAJA3, DNAJB1, DNAJB9, DNAJC6, DOCK4, DPY19L1, DPYD, DPYSL3, DRAM1, DSE, DUSP1, DUSP10, DUSP2, DUSP5, ECM1, EDNRB, EFEMP1, EGR1,
EGR2, EGR3, EIF2AK3, EIF4G1, EIF5, ELAVL1, EMP1, ENPP1, EPB41L4B, EPHA2, EPN2, ERBB3, ESF1, ETS1, FARP1, FASN, FBN2, FCGR2C, FCGR3B, FCHO1, FERMT2, FEZ1, FGFR3, FGL2, FILIP1L,
FKBP11, FLRT2, FMO3, FOS, FOSB, FOSL1, FOXD1, FRZB, FSTL1, FYN, GADD45A, GALNT3, GALNT6, GAS1, GATA3, GBP1, GBP2, GCH1, GEM, GJA1, GLDC, GNAS, GPM6A, GPM6B, GPX4,
GREM1, GRHPR, GSDME, GSTP1, GTF2B, GTF2E2, GZMA, GZMB, H1-0, H2AC8, H2BC12, HBB, HBEGF, HERPUD1, HEXIM1, HMG20B, HMGB2, HMOX1, HOPX, HPGD, HSD11B1, HSD17B11, HSD17B6, HSP90AA1, HSP90AB1,
HSPA1A, HSPA2, HSPA6, HSPA8, HSPH1, IARS2, ID1, ID2, IER2, IER5, IFI27, IFITM1, IGF2BP3, IGFBP2, IGFBP4, IGFBP7, IGKV1-5, IL13RA1, IL2RB, IL6, IL7R, INSIG1, IP6K2, IRF1, IRS2,
ITGAV, ITM2A, JCHAIN, JUN, JUNB, JUND, KCTD12, KCTD5, KDELR3, KDM3A, KDM4B, KLF10, KLF2, KLF4, KLF6, KLHL21, KRT14, KRT18, KRT5, KYNU, L1CAM, LDLR, LGALS3, LMO4, LOXL1,
LRRC17, LTBP1, MAFB, MAFF, MAGEA3, MAGEA6, MAOA, MAP2K3, MCL1, MED17, MEIS1, MICB, MIR22HG, MMP12, MNAT1, MSL1, MSX1, MT1E, MT1F, MT1HL1, MT1X, MTSS1, MTUS1, MUC5B, NAMPT,
NAV2, NDUFS8, NELL2, NES, NETO2, NEU1, NFAT5, NFE2L2, NFIB, NFIL3, NFKBIA, NGRN, NID2, NKX3-1, NMU, NOSIP, NR4A1, NR4A2, NR4A3, NRIP1, NTS, NUPR1, NYNRIN, ODC1, P2RX5,
P4HTM, PALLD, PARM1, PARP2, PBX1, PCCB, PCDH9, PDE4B, PDGFA, PDGFC, PDHX, PDLIM5, PDZD2, PECR, PELI1, PENK, PFKFB3, PHLDA1, PHLDA2, PIK3C2B, PIK3CD, PILRB, PKP2, PKP4, PLK2,
PMAIP1, PNMA2, POLR2E, POLR2I, PON2, PPFIA1, PPP1R15A, PPP2CB, PRAME, PRDX2, PRF1, PRNP, PRR7, PSAT1, PSPH, PTGDS, PTGER4, PTN, RACGAP1, RAP2B, RBP1, RC3H2, REXO2, RGS1, RGS2,
RHOBTB3, RIPOR2, RLF, RNF128, RNMT, RPS4Y1, RTP4, RUFY3, RUNX3, RYBP, S100A9, SAMHD1, SAT1, SATB2, SCD, SDC1, SEC23A, SERPINA3, SERPINF1, SERPINI1, SERTAD2, SFN, SFRP1, SGK1, SIK1,
SLC19A2, SLC27A2, SLC2A3, SLC2A5, SLC7A11, SLCO4A1, SLIT2, SMAD3, SMAD7, SNAI2, SNRPB, SORL1, SOX9, SPAG16, SPARC, SPARCL1, SPHK1, SPINK1, SPRR1B, SPTBN1, SPTSSA, SRGN, SRSF7, STAT1, STK26,
SUPT16H, SUPV3L1, SUSD4, SYNE3, TASP1, TCEAL9, TENT5A, TGFBR2, TGFBR3, TGIF1, THBD, TIMM13, TMEFF1, TMEM158, TMEM63A, TMF1, TNFAIP2, TNFAIP3, TNFRSF21, TNFSF10, TNS3, TOB1, TOP2A, TPBG, TRAC,
TRBC1, TRDV3, TRIB1, TSPAN5, TSPYL2, TSPYL5, TUBB, UCHL1, UGCG, UQCR10, USP7, VAT1, VEGFA, VWF, WNK1, WNT5A, XIST, ZC3HAV1, ZFP36, ZFP36L1, ZNF331, ZNF589, ZSCAN31
